Set: GSE149075_8_v_11_foxa2_mouse
Species: Mus musculus (genes given as human orthologs)
Database: Harmonizome dataset RummaGEO Gene Perturbation Signatures
Description: rna seq wt gw4064 veh liver age 8 12 weeks vs rna seq foxa2 ko veh liver age 8 12 weeks (RummaGEO, )
Study: GSE149075
Link: https://rummageo.com/term-search?q=GSE149075
Set type: gene perturbation
Association: gene-gene perturbation associations by differential expression of genes across RNA-seq samples from NCBI GEO
Measurement: gene expression by RNA-seq

Increased expression (162):
GSTT1 HECTD3 ATOH8 SEC61G PWP2 PSMA6 PORCN ETFBKMT DNMBP FGGY RPL36AL XYLB SDHA SUCLA2 RGP1 HSD17B13 TXNRD2 CRYGN PDP2 MSRB1 SFT2D1 RPS27A SLC12A7 PITPNM2 MCOLN1
RXRA GNB2 GRIP2 AFMID SNX22 NPHS1 HPN FLOT2 EVC NRN1 SCARB2 RPL31 RNF169 EHD3 TM4SF1 USP50 ASPDH RETSAT PCP4L1 SRSF4 NFE2L1 PAX8 KLF10 PPP1R3A REEP6
MRPL23 ULK4 N4BP2L1 H2AC19 PERP PLA2G12A RAB7A IDH2 WDR45 DDAH1 NT5C2 CYP2F1 CCND1 MFN2 LRIT2 CALN1 REV1 FLCN PPL SELENOW RIDA SLC25A13 YPEL5 KLHL21 CCDC24
PRXL2B NDRG2 ISOC2 PROCA1 LPIN2 SLC38A4 ABHD6 HSD17B11 CALCOCO1 ZFAND6 SLC25A39 MMD RPL35 ALDH16A1 RABAC1 GATD3 SLC22A3 ETFA KCMF1 MKNK2 SMAD9 NEK9 RSPH4A UGT3A1 OPTN
ANXA11 NRP2 HERPUD1 FTL SLC16A13 FCGRT GCH1 UROC1 SUDS3 DOP1B CD82 EEF2 TSPAN12 HDGFL2 PRODH RPL11 CSRP3 HDDC3 PPP3CA HSBP1 GTF3C2 ACSS3 PDZK1 MLIP GM2A
APOC3 NHERF1 ARRDC2 CENPW GYPC PALD1 CCDC152 ABCD2 CISD1 DOK5 DNAJB9 ATP5MC2 SLC27A2 TSHR SLA2 CMIP RPL12 RPL5 PNPLA8 AGMAT HPD PIH1D1 GLRX PP2D1 CYP4V2
MAN2A1 HYPK CORO7 DLEC1 ZNF106 LDHD NDUFV1 ATP6V1C1 CACNA1D IGFBP4 RBL2 GHITM

Decreased expression (110):
- SAMD15 (sterile alpha motif domain containing 15)
- NUP58 (nucleoporin 58)
- LGALS12 (galectin 12)
- UBE2U (ubiquitin conjugating enzyme E2 U)
- GRIA3 (glutamate ionotropic receptor AMPA type subunit 3)
- CDC50A (cell division cycle 50 P4-ATPase accessory subunit A)
- PKIB (cAMP-dependent protein kinase inhibitor beta)
- SCAMP1 (secretory carrier membrane protein 1)
- RNFT2 (ring finger protein, transmembrane 2)
- LRRC7 (leucine rich repeat containing 7)
- SFXN4 (sideroflexin 4)
- MBNL3 (muscleblind like splicing regulator 3)
- FAXDC2 (fatty acid hydroxylase domain containing 2)
- BLNK (B cell linker)
- MIOX (myo-inositol oxygenase)
- CDCP1 (CUB domain containing protein 1)
- WIF1 (Wnt inhibitory factor 1)
- OMA1 (OMA1 zinc metallopeptidase)
- CEP290 (centrosomal protein 290)
- GPR26 (G protein-coupled receptor 26)
- FMN1 (formin 1)
- GAL3ST4 (galactose-3-O-sulfotransferase 4)
- CNOT6 (CCR4-NOT transcription complex subunit 6)
- SKIDA1 (SKI/DACH domain containing 1)
- RGS3 (regulator of G protein signaling 3)
- ATR (ATR checkpoint kinase)
- OMD (osteomodulin)
- CAPN8 (calpain 8)
- OR52D1 (olfactory receptor family 52 subfamily D member 1)
- PTCRA (pre T cell antigen receptor alpha)
- ABCA1 (ATP binding cassette subfamily A member 1)
- TMEM217B (transmembrane protein 217B)
- SPATA7 (spermatogenesis associated 7)
- SCN9A (sodium voltage-gated channel alpha subunit 9)
- ATP8B4 (ATPase phospholipid transporting 8B4 (putative))
- DAO (D-amino acid oxidase)
- BRSK2 (BR serine/threonine kinase 2)
- PSMG2 (proteasome assembly chaperone 2)
- PPIB (peptidylprolyl isomerase B)
- TBCK (TBC1 domain containing kinase)
- RNF11 (ring finger protein 11)
- SLC34A2 (solute carrier family 34 member 2)
- GPER1 (G protein-coupled estrogen receptor 1)
- RDH11 (retinol dehydrogenase 11)
- BTC (betacellulin)
- SMO (smoothened, frizzled class receptor)
- UNC13D (unc-13 homolog D)
- DISC1 (DISC1 scaffold protein)
- RBP7 (retinol binding protein 7)
- FOXP1 (forkhead box P1)
- ENHO (energy homeostasis associated)
- ALAS2 (5'-aminolevulinate synthase 2)
- MTTP (microsomal triglyceride transfer protein)
- DPY19L3 (dpy-19 like C-mannosyltransferase 3)
- XPO1 (exportin 1)
- CLDN2 (claudin 2)
- SLC17A4 (solute carrier family 17 member 4)
- GASK1A (golgi associated kinase 1A)
- FOXA2 (forkhead box A2)
- TTC39B (tetratricopeptide repeat domain 39B)
- PNPLA3 (patatin like domain 3, 1-acylglycerol-3-phosphate O-acyltransferase)
- LRRC10B (leucine rich repeat containing 10B)
- C6 (complement C6)
- MME (membrane metalloendopeptidase)
- C12orf56 (chromosome 12 open reading frame 56)
- SCARA5 (scavenger receptor class A member 5)
- NUP210 (nucleoporin 210)
- CHIC1 (cysteine rich hydrophobic domain 1)
- NUDCD1 (NudC domain containing 1)
- RSKR (ribosomal protein S6 kinase related)
- HCRTR2 (hypocretin receptor 2)
- PTPN4 (protein tyrosine phosphatase non-receptor type 4)
- DHRS13 (dehydrogenase/reductase 13)
- ZDHHC21 (zDHHC palmitoyltransferase 21)
- RRH (retinal pigment epithelium-derived rhodopsin homolog)
- SERPINA7 (serpin family A member 7)
- TUBGCP5 (tubulin gamma complex component 5)
- DNAI1 (dynein axonemal intermediate chain 1)
- HLCS (holocarboxylase synthetase)
- PRRG1 (proline rich and Gla domain 1)
- DNMT3B (DNA methyltransferase 3 beta)
- ACACA (acetyl-CoA carboxylase alpha)
- KCNK10 (potassium two pore domain channel subfamily K member 10)
- GPRIN3 (GPRIN family member 3)
- CERCAM (cerebral endothelial cell adhesion molecule)
- CAPN11 (calpain 11)
- PPP1R14B (protein phosphatase 1 regulatory inhibitor subunit 14B)
- RAB4A (RAB4A, member RAS oncogene family)
- IWS1 (interacts with SUPT6H, CTD assembly factor 1)
- PGD (phosphogluconate dehydrogenase)
- SLC30A4 (solute carrier family 30 member 4)
- XPNPEP2 (X-prolyl aminopeptidase 2)
- HGSNAT (heparan-alpha-glucosaminide N-acetyltransferase)
- SLC1A4 (solute carrier family 1 member 4)
- TMEM63A (transmembrane protein 63A)
- TMEM69 (transmembrane protein 69)
- PRSS50 (serine protease 50)
- MYOZ3 (myozenin 3)
- LARS2 (leucyl-tRNA synthetase 2, mitochondrial)
- SAXO6 (stabilizer of axonemal microtubules 6)
- SRXN1 (sulfiredoxin 1)
- KMT5A (lysine methyltransferase 5A)
- TMEM184C (transmembrane protein 184C)
- PKD2 (polycystin 2, transient receptor potential cation channel)
- LGALS8 (galectin 8)
- ACOT6 (acyl-CoA thioesterase 6)
- RPL36 (ribosomal protein L36)
- ADRB3 (adrenoceptor beta 3)
- FAABTP (fatty acid amide binding transmembrane protein)
- HTATIP2 (HIV-1 Tat interactive protein 2)
